LJP008 A549 24H-olaparib-10
Homo sapiens, Enrichr library LINCS L1000 Chem Pert

Set type: genes differentially expressed after treatment with a drug or compound
Resource: https://clue.io/

Up-regulated or higher (13):
CDKN1A COL4A5 COL4A6 DDB2 FDXR GJA1 PDE4B PEG10 RAB31 SERPINB2 TNFRSF10B TRIM22 TSKU

Down-regulated or lower (5):
- IL7R (interleukin 7 receptor)
- TRBC1 (T cell receptor beta constant 1)
- MSMB (microseminoprotein beta)
- TYRP1 (tyrosinase related protein 1)
- FCN1 (ficolin 1)
